# Benztropine (mesylate)_PANC-1

Organism: Homo sapiens
Source: Harmonizome dataset Tahoe Therapeutics Tahoe 100M Perturbation Atlas
Set type: drug perturbation
Association: gene-drug perturbation associations by differential expression of gene following drug perturbation
Measurement: gene expression by RNA-seq

Benztropine (mesylate) perturbation in PANC-1 cell line (Tahoe Therapeutics)

Increased expression (100):
PABPC1, SMAD3, SUPT5H, ANXA2, ZFP36, TBC1D8, ARRDC3, TXNRD1, CD44, ERRFI1, TMEM41B, P4HA1, ACTN4, GAPDH, SERPINE1, OGA, ZNF292, SEMA4B, JMJD1C, MYH9, ARHGEF12, FTH1, FOSL1, GCNT2, SPAG9,
RTN4, SAMD4B, DGKD, B2M, SPATS2L, NAP1L1, NAMPT, SFTPA2, ITGB1, ANLN, STAT3, NUCKS1, RERE, VMP1, EEF1A1, CCNL1, ADAM17, YBX1, KLF6, BIRC2, MATR3, CDK19, SNX14, WWTR1, TAF1D,
RPS3, MED13L, KDM2A, PNISR, CRIM1, ZCCHC7, BIRC6, APLP2, ENO1, ATP13A3, GARS1, NAP1L4, TPD52, POLR2A, DDIT4, XPO1, EEF2, ABCC1, TOP2A, KMT2A, SQSTM1, NFE2L2, LSM14A, AFAP1, GPRC5A,
ANGPTL4, USP3, MAP3K2, SBF2, KMT2E, DHX32, SEPTIN9, BRWD3, UBA2, TSC22D2, PTPN12, PLOD2, ARID4B, KTN1, RBPJ, FOXO3, KMT2C, SUCO, PHIP, EIF4G2, ELF2, AP2B1, NOP58, AFDN, TRA2A

Decreased expression (100):
- AKAP12 (A-kinase anchoring protein 12)
- VIM (vimentin)
- VCL (vinculin)
- HSPA5 (heat shock protein family A (Hsp70) member 5)
- KCNMA1 (potassium calcium-activated channel subfamily M alpha 1)
- THSD4 (thrombospondin type 1 domain containing 4)
- HSP90B1 (heat shock protein 90 beta family member 1)
- SLC35F3 (solute carrier family 35 member F3)
- HMGA2 (high mobility group AT-hook 2)
- TRIO (trio Rho guanine nucleotide exchange factor)
- TMSB10 (thymosin beta 10)
- DST (dystonin)
- TANC2 (tetratricopeptide repeat, ankyrin repeat and coiled-coil containing 2)
- INTS6 (integrator complex subunit 6)
- AHNAK (AHNAK nucleoprotein)
- LDHA (lactate dehydrogenase A)
- EGFR (epidermal growth factor receptor)
- HSP90AA1 (heat shock protein 90 alpha family class A member 1)
- RPS24 (ribosomal protein S24)
- MYO1E (myosin IE)
- RNF220 (ring finger protein 220)
- EGR1 (early growth response 1)
- ZSWIM6 (zinc finger SWIM-type containing 6)
- EHBP1 (EH domain binding protein 1)
- MTHFD1L (methylenetetrahydrofolate dehydrogenase (NADP+ dependent) 1 like)
- SDK1 (sidekick cell adhesion molecule 1)
- NAV2 (neuron navigator 2)
- ATG7 (autophagy related 7)
- HSP90AB1 (heat shock protein 90 alpha family class B member 1)
- GNB1 (G protein subunit beta 1)
- HMGA1 (high mobility group AT-hook 1)
- CTSD (cathepsin D)
- MACF1 (microtubule actin crosslinking factor 1)
- TNS3 (tensin 3)
- DIAPH2 (diaphanous related formin 2)
- PTMA (prothymosin alpha)
- HSPG2 (heparan sulfate proteoglycan 2)
- PTK2 (protein tyrosine kinase 2)
- HIVEP3 (HIVEP zinc finger 3)
- UACA (uveal autoantigen with coiled-coil domains and ankyrin repeats)
- AGAP1 (ArfGAP with GTPase domain, ankyrin repeat and PH domain 1)
- EXT1 (exostosin glycosyltransferase 1)
- KRT18 (keratin 18)
- RSU1 (Ras suppressor protein 1)
- KRT8 (keratin 8)
- NHSL1 (NHS like 1)
- PTPN14 (protein tyrosine phosphatase non-receptor type 14)
- RASAL2 (RAS protein activator like 2)
- KCNQ5 (potassium voltage-gated channel subfamily Q member 5)
- MSRB3 (methionine sulfoxide reductase B3)
- ZNF407 (zinc finger protein 407)
- EEPD1 (endonuclease/exonuclease/phosphatase family domain containing 1)
- SUPT3H (SPT3 homolog, SAGA and STAGA complex component)
- NEK10 (NIMA related kinase 10)
- PDLIM5 (PDZ and LIM domain 5)
- EXOC4 (exocyst complex component 4)
- ZDHHC14 (zDHHC palmitoyltransferase 14)
- MYO10 (myosin X)
- RPLP1 (ribosomal protein lateral stalk subunit P1)
- GBE1 (1,4-alpha-glucan branching enzyme 1)
- HDAC9 (histone deacetylase 9)
- FBL (fibrillarin rRNA 2'-O-methyltransferase)
- UBASH3B (ubiquitin associated and SH3 domain containing B)
- TPM1 (tropomyosin 1)
- MAML3 (mastermind like transcriptional coactivator 3)
- ATM (ATM serine/threonine kinase)
- SLC38A2 (solute carrier family 38 member 2)
- RPL4 (ribosomal protein L4)
- TPT1 (tumor protein, translationally-controlled 1)
- CDV3 (CDV3 homolog)
- SHANK2 (SH3 and multiple ankyrin repeat domains 2)
- MCL1 (MCL1 apoptosis regulator, BCL2 family member)
- EPC2 (enhancer of polycomb 2)
- CTBP2 (C-terminal binding protein 2)
- RPS16 (ribosomal protein S16)
- TIAM2 (TIAM Rac1 associated GEF 2)
- SETX (senataxin)
- STXBP5 (syntaxin binding protein 5)
- CUX1 (cut like homeobox 1)
- COMMD10 (COMM domain containing 10)
- RAD51B (RAD51 paralog B)
- MAP1B (microtubule associated protein 1B)
- HNRNPU (heterogeneous nuclear ribonucleoprotein U)
- CMIP (c-Maf inducing protein)
- IRAK1 (interleukin 1 receptor associated kinase 1)
- PKM (pyruvate kinase M1/2)
- ITPR2 (inositol 1,4,5-trisphosphate receptor type 2)
- PLIN2 (perilipin 2)
- CCT4 (chaperonin containing TCP1 subunit 4)
- LPP (LIM domain containing preferred translocation partner in lipoma)
- YWHAB (tyrosine 3-monooxygenase/tryptophan 5-monooxygenase activation protein beta)
- SP100 (SP100 nuclear body protein)
- LARP1B (La ribonucleoprotein 1B)
- GOLGB1 (golgin B1)
- GALNT18 (polypeptide N-acetylgalactosaminyltransferase 18)
- RIGI (RNA sensor RIG-I)
- RPL9 (ribosomal protein L9)
- DOCK1 (dedicator of cytokinesis 1)
- CALM2 (calmodulin 2)
- MICAL2 (microtubule associated monooxygenase, calponin and LIM domain containing 2)
